Gene set: CPC010 VCAP 24H-BRD-K34508425-10.0
Species: Homo sapiens
Database: Enrichr library LINCS L1000 Chem Pert
Set type: genes differentially expressed after treatment with a drug or compound
Resource: https://clue.io/

Up-regulated or higher (51):
- ACOT13 (acyl-CoA thioesterase 13)
- AIMP2 (aminoacyl tRNA synthetase complex interacting multifunctional protein 2)
- APAF1 (apoptotic peptidase activating factor 1)
- ARHGAP25 (Rho GTPase activating protein 25)
- ASB1 (ankyrin repeat and SOCS box containing 1)
- BTN3A1 (butyrophilin subfamily 3 member A1)
- C2CD2 (C2 calcium dependent domain containing 2)
- CD47 (CD47 molecule)
- CD84 (CD84 molecule)
- CDC14A (cell division cycle 14A)
- CDH18 (cadherin 18)
- CDKL5 (cyclin dependent kinase like 5)
- CENPS (centromere protein S)
- CHIC2 (cysteine rich hydrophobic domain 2)
- CLDN9 (claudin 9)
- COL5A1 (collagen type V alpha 1 chain)
- DAXX (death domain associated protein)
- DEGS1 (delta 4-desaturase, sphingolipid 1)
- EDA2R (ectodysplasin A2 receptor)
- ELMO1 (engulfment and cell motility 1)
- GPATCH3 (G-patch domain containing 3)
- GTF2A1 (general transcription factor IIA subunit 1)
- HLF (HLF transcription factor, PAR bZIP family member)
- HLTF (helicase like transcription factor)
- HROB (homologous recombination factor with OB-fold)
- LYRM1 (LYR motif containing 1)
- OXCT1 (3-oxoacid CoA-transferase 1)
- PLXNA1 (plexin A1)
- POLR1HASP (POLR1H antisense, pseudogene)
- PPP1R14B (protein phosphatase 1 regulatory inhibitor subunit 14B)
- PSME2 (proteasome activator subunit 2)
- RFX1 (regulatory factor X1)
- RPL18 (ribosomal protein L18)
- SIKE1 (suppressor of IKBKE 1)
- SLC3A2 (solute carrier family 3 member 2)
- SSTR3 (somatostatin receptor 3)
- STAT5B (signal transducer and activator of transcription 5B)
- TFDP1 (transcription factor Dp-1)
- TIMM17B (translocase of inner mitochondrial membrane 17B)
- ZNF839 (zinc finger protein 839)
- ZNF84 (zinc finger protein 84)
- ZNF93 (zinc finger protein 93)
- ZNHIT1 (zinc finger HIT-type containing 1)
- ZNRF4 (zinc and ring finger 4)
- ZP2 (zona pellucida glycoprotein 2)
- ZPBP (zona pellucida binding protein)
- ZRSR2 (zinc finger CCCH-type, RNA binding motif and serine/arginine rich 2)
- ZSCAN12 (zinc finger and SCAN domain containing 12)
- ZSCAN16 (zinc finger and SCAN domain containing 16)
- ZYX (zyxin)
- ZZEF1 (zinc finger ZZ-type and EF-hand domain containing 1)

Down-regulated or lower (17):
- AAK1 (AP2 associated kinase 1)
- ALDH9A1 (aldehyde dehydrogenase 9 family member A1)
- AMZ2 (archaelysin family metallopeptidase 2)
- ANK1 (ankyrin 1)
- CLBA1 (clathrin binding box of aftiphilin containing 1)
- CLEC1B (C-type lectin domain family 1 member B)
- CPSF7 (cleavage and polyadenylation specific factor 7)
- CRISP1 (cysteine rich secretory protein 1)
- CYLD (CYLD lysine 63 deubiquitinase)
- DNTTIP2 (deoxynucleotidyltransferase terminal interacting protein 2)
- FLAD1 (flavin adenine dinucleotide synthetase 1)
- KCND3 (potassium voltage-gated channel subfamily D member 3)
- LHCGR (luteinizing hormone/choriogonadotropin receptor)
- PATJ (PATJ crumbs cell polarity complex component)
- RPAIN (RPA interacting protein)
- SMNDC1 (survival motor neuron domain containing 1)
- ZWINT (ZW10 interacting kinetochore protein)
